Set: AOX1
Species: Homo sapiens
Database: Harmonizome dataset LINCS L1000 CMAP CRISPR Knockout Consensus Signatures
Description: aldehyde oxidase 1. Aldehyde oxidase produces hydrogen peroxide and, under certain conditions, can catalyze the formation of superoxide. Aldehyde oxidase is a candidate gene for amyotrophic lateral sclerosis. [provided by RefSeq, Jul 2008] (NCBI Entrez Gene Database, 316)
Link: https://ncbi.nlm.nih.gov/gene/316
Set type: gene perturbation
Association: gene-gene associations by differential expression of gene A following perturbation of gene B
Measurement: gene expression by L1000 assay

Increased expression (249):
HSPB1, KRT6A, KRT5, PRAME, EGR1, MMP9, S100A8, AQP3, CSTA, SPRR1B, SERPINB5, GJA1, ADM, ROBO1, S100A9, TGFBI, SCD5, KRT6B, SPRED2, MMP12, DNAJA3, CEACAM1, S100A2, KRT13, IL1RN,
FXYD3, DIPK1A, KRT14, KRT16, SPRR1A, KRT17, ID3, C3, C1S, GRB7, EMP1, SLC7A5, PERP, IKBKE, NEBL, LBH, RND3, OPHN1, GPRC5A, CXCL10, LEF1, PI3, GSDMB, P3H2, ATF3,
CLEC5A, XIC, GBP1, GRIA2, LTF, TRIM16, C1R, PRG2, BTG3, IDO1, TIMM17B, LPAR6, C1QA, SPRR3, CAV1, TRIM29, ALOX5AP, OLFM4, KRT15, S100A7, TNC, LYPD3, IRF6, TMEM45A, NAV2,
PGAP3, IFI6, TBX3, SERPINE2, SCGB2A1, TCTN2, CHI3L1, SLC16A1, EIF2S3, MT1G, CNN3, FABP5, HTRA1, NDRG2, CLTB, ENO2, STK38L, KLF5, NMRK1, MT1X, GNAS, TRIB2, NLRP2, CEACAM5, MAGEA3,
LY6D, ACTN1, PKP1, PCNA, CTSB, GPI, WFDC1, CXCL8, DNAJB2, CEACAM6, DSG3, BCL2A1, CCNA2, SCGB1D2, RGCC, MKNK1, TP63, NEDD9, LXN, SLPI, PGGHG, VSNL1, SLC5A6, CPA3, CDK14,
CXCL5, PLS3, SORBS2, CXADR, CAST, GPNMB, IGFBP2, TNFSF10, DST, ABLIM1, RELB, RGS16, CD40, LRP4, SAT1, FNDC3B, SLC2A5, PIK3CA, SPRR2B, CCN2, PRTN3, PLCB4, TCN1, FCGBP, PRSS21,
CLCA2, RUBCNL, HBB, ITGA6, TMEM158, FGFBP1, JAG1, MID1, BAMBI, GPR87, SFN, ALDH3A1, KANK1, HSPG2, UXT, MAB21L2, COXFA4L2, ISG20, SMAGP, ENAH, CST7, ECM1, SDC1, OSBPL10, RAB13,
EPHB2, TRAF3IP2, GM2A, JUP, KLK10, AEBP1, A2M, LMO3, MMP11, KCNN4, TXNL4B, IVL, DENND2B, PPFIBP2, EIF5A, BTN3A1, CD59, EHBP1, TPSAB1, IFIH1, PITX1, CD74, TSPAN7, GABRP, JUNB,
HSPB8, AKR1B10, DHRS3, MMP7, RAPGEFL1, CEACAM7, CPA4, LHFPL2, SCNN1A, SLC12A2, TUBB2A, DCHS1, SPINK4, DSC2, CTSV, PPP1R10, ANXA1, CXCL11, EXT2, TUBB2B, IL7R, SOD2, ME2, PFKFB3, PTPRF,
SLC2A1, MED22, AXL, CDH3, AUTS2, XCL1, RANBP2, DES, DKK3, C1QB, ACOT13, GOLIM4, PADI3, MEIS2, KRT81, CDH1, BEX3, GCLC, USP11, KRT23, GADD45A, LTB, PLEK2, AREG

Decreased expression (250):
ADO HERPUD1 ACAT2 SSBP2 CPVL GSTM3 RPS4Y1 ZBTB18 ARHGAP29 KCTD12 PROM1 SORL1 FAM30A KDM5D IQGAP2 NOTCH2NLA SC5D ERG EIF1AY CYBA XPO7 SPINK2 TTC39A CLGN ATXN1
EFHD1 SCAND1 MBL2 BLTP2 VNN1 DPYSL2 FBXO11 CRIP1 DAPK1 GOLGA8A DPP4 IMPA2 DDX3Y F2RL1 SLC1A1 YWHAB HOXC6 DCXR IRX5 TCTA LOXL1 ALDH2 PLAAT3 ANXA5 FKBP1B
NBPF10 MGLL PEG3 PCCB MYB IGF2BP3 ASRGL1 IGFBP1 PDGFRL OAT RNPS1 APOD TMSB15A BAD LAMP5 TSPAN8 LMO2 MYCN CRISPLD2 SLC37A4 TSPYL5 ATP8A1 SCAF4 ENPP1 PNMA1
TRAPPC4 GAS1 POGLUT2 LPCAT1 SNX7 JMJD1C PXDN NUDT9 SPON1 CDH11 SCUBE2 MYH10 DNMT3B ZNF22 CAMKK2 RAB40B ZNF423 TMEM243 NANOG PBK ANK3 GDF10 TNFRSF10B FST PDPK1
SAP30 SMARCA1 MRPL12 DPYD CTBP2 HHEX SLC75A1 PDE10A MYO5C TOB1 AMH PKIA CPNE1 AKR7A2 NRBF2 MRPS30 JPT1 TEX30 PTPRE SIDT2 FBP1 CYP1B1 DHRS2 EGR2 FBXO5
CREBZF NFE2 VCAN SLC24A3 WT1 GOLGA8H CLU LPIN2 IL13RA2 PHTF2 HELLS CPT1A ZNF217 TGIF2 SFRP4 NADK QPRT MXD4 WASL CPS1 LILRA2 STAT3 SLC38A1 NAT1 MTMR2
NECTIN3 LAT2 TMEM160 NINJ2 MPHOSPH6 PDZK1 HIC2 THAP9-AS1 OSR2 GLDC HIP1 PDLIM2 FAM117A ANPEP RDH11 CSTF2T PTN RAP1GAP2 CDKN2C IKZF1 DNAJC12 DOK5 SLC3A1 SGMS1 SPC25
CALCA WDTC1 NSMF NRGN CUX2 LGALS3 GNAI2 FUT8 EFHD2 PDP1 KCNE4 FAM120A HMGB3 CFP CHIC2 RBM38 CPM ADCY9 RGS5 INPP5A POLE2 PLAAT4 HOMER1 RUFY2 RIOX2
RDH14 ARMCX2 CYFIP2 DEFB1 F13A1 DDAH1 NDUFAF3 KLF10 CDA ARMCX1 TSEN34 F5 CAB39 USP48 GREB1 UBR5 ZCCHC24 TUBGCP3 PIPOX CALHM2 SIGIRR DCX DACT1 ZNF432 NME5
AKR7A3 CPE SUV39H1 PLEKHB2 FGL2 MELK OTUD4 MTERF3 RAPGEF5 HBE1 PHACTR2 LOC283683 SHCBP1 MICAL2 ING2 TAF1D CLEC3B CFAP20 ADCY7 CRYBG3 WWTR1 NDP CHST1 ZNF318 IRAK3
